Organism: Mus musculus
Source: Enrichr library RNAseq Automatic GEO Signatures Mouse
Set type: genes differentially expressed between conditions of a GEO RNA-seq study

Up-regulated or higher (250):
5730480H06Rik, Aass, Acss2, Adamts4, Adarb1, Adcy9, Adgrb2, Aldh1a3, Aldh4a1, Ank3, Anxa5, Ap2m1-ps, Apln, Asap2, Asic2, Atg13, Atp6-ps, Atp7b, BC067074, Best3, Bmp7, Bpifa6, Brca1, Brf1, Btg2,
C1qtnf12, Carmil1, Castor2, Cbfa2t2, Ccbe1, Ccdc171, Ccdc88c, Ccnd1, Ccnd2, Ccnf, Cdh3, Ces1e, Chrna4, Chst15, Cited4, Ckap5, Ckb, Cmah, Cmtm7, Cntn2, Copa, Cp, Crygs, Cul4a, Cxcl14,
Cyp26a1, D630045J12Rik, Dact1, Dennd11, Dgkz, Dhx37, Dlk1, Dmd, Dnah9, Dsg2, Dsp, Dusp6, Edaradd, Ehd4, Eif5al3-ps, Enc1, Entpd3, Ephb3, Epn3, Eps8l2, Erich5, Etv5, Fam217b, Fat3, Fbf1,
Fbxo10, Fitm2, Fmr1, Fras1, Galns, Gas6, Gcg, Gldc, Gm10221, Gm10243, Gm10359, GM11518, Gm11868, Gm12671, Gm12918, Gm13835, Gm15801, Gm28035, Gm4459, Gm45234, Gm5616, Gm8203, Gm8741, Gm8783, Gmpr,
Gpd2, Grtp1, Gsta4, Gtse1, Hace1, Hdac9, Hes6, Hs6st1, Ier5, Igfbpl1, Iqgap1, Irf6, Isyna1, Itgb8, Kcnd3, Kcnq4, Kctd12, Kif21a, Ksr1, Lama5, Lamc2, Lbh, Lfng, Lgsn, Lingo3,
Lrig3, Lrp2, Lsr, Mab21l1, Magi2, Mcm2, Mcm4, Mlec, Mpp7, Mt1, Mtfr1l, Mtmr7, Mtor, Myb, Mycl, Myh7b, Myo6, Mypn, Nav2, Nebl, Nek2, Neo1, Nlgn1, Nt5dc2, Oaz2-ps,
Obscn, Odc1, Ogdhl, Olfm1, Osbpl3, Osbpl6, Pals2, Parp1, Pde1c, Pde6b, Peg3, Pex19, Pgpep1, Phyh, Pik3r3, Pip5kl1, Plekha7, Plxna2, Podn, Polr2b, Pon2, Ppp2r2b, Prkg1, Prnp, Prr15,
Ptpn11, Ptpn3, Ptprk, Ptprt, R3hdml, Rab6b, Racgap1, Rapgef5, Rbm20, Rgmb, Rgs4, Rassf4, Rorc, Rpl31-ps8, Rpl34-ps1, Rpl35a-ps2, Rpl35a-ps3, Rpl35a-ps4, Rpl35a-ps6, Rps12, Rps16-ps2, Rpsa-ps10, Rragd, Selenbp1, Sgsm1,
Sh3bp4, Slc38a5, Slc6a17, Slc6a6, Snn, Sntg2, Spaar, Spock1, Spry1, Spta1, Sptbn2, Srebf1, Srpk3, Sstr1, Stac2, Stk26, Susd2, Syndig1, Syt7, Tbc1d30, Tdg, Tdrd9, Tek, Tent5b, Timp2,
Timp4, Tle1, Tmem268, Tnnt1, Trim55, Trmt112-ps2, Tsnax, Ttc7, Tubb4b, Uchl1, Ucma, Ush1c, Usp29, Vill, Wdr6, Wfs1, Whrn, Wnk2, Zbtb4, Zbtb5, Zfp111, Zfp217, Zfp781b, Zfp862-ps, Zswim5

Down-regulated or lower (250):
Cpt1c, Slirp, Hfe, Tubb2a, Rps27rt, Ybx3, Cyyr1, Trf, Max, Slc20a2, Sh3bp5, Cyb5r2, Hmga1b, Ednrb, Nfia, Rps29, Map1b, Tubb4a, Shank1, Emilin2, Tor1aip1, Smap2, Nap1l1, Azin2, Myo7b,
Atp6v0e2, mt-Nd3, Mapre3, Mrps26, Ggct, Inpp5a, Shc1, Fgfbp3, Lenep, Lsm12, Gstm1, Ostf1, Mbnl1, Btf3, Ccdc80, Daam2, Rnaset2a, Cpeb4, E330034G19Rik, Aebp1, Comt, Tsc2, Rpl38, Fau, Epha5,
Fn3krp, Ywhaz, Psenen, Rnf113a1, Slc39a1, Nfasc, Nat8l, Larp4b, Npffr1, Asah1, Gtf2a1, Crygf, Tbata, Gm42715, Synm, Ginm1, Pacsin3, Galnt18, Snhg11, Cyp7b1, Map1a, Slx1b, Iqck, Tubb6, Actb,
Zbtb7b, Gstp2, Pcsk6, Unc13c, Rpl15, Efna5, Rps28, Gja1, Pgm5, Phkg1, Cpt1a, Map6, Gm13722, Tulp1, Psma3, Pecam1, Negr1, Jcad, Cnrip1, Mical2, Tubb2b, Mapk10, Rpl18a, Hmgn3, Ptprd,
Ngef, Gnaz, Maf, Spry2, Pgap2, Tmod1, Eif1, Tmem176b, Mocs2, Wdr41, Klf13, Lrrc17, Stx11, Atp8a1, Paip1, Elavl4, Tmem252, Ccdc117, Tppp3, Qpct, Rpl35a, Mturn, Sulf2, Pde6a, Optn,
Ndufc1, Sobp, Elp6, Ndufa1, Cxxc5, Cnih2, Dipk2a, Gpr160, Ppm1e, Pkd1l1, Tmod2, Capn3, Mcc, Clip3, Tdg-ps, Pla2g7, Mmachc, Rps12-ps3, Rpl14, Faim2, Gstp1, Epb41l1, Tecrl, Cryga, Pmp22,
Pde8b, Pappa, Tmprss11e, Tpm2, Cep44, Trafd1, Dnase2b, Rcan2, Scamp5, Grk1, Reep2, Arglu1, Klhl32, Gm11225, Synpo, Nsmce2, Zfp984, Inhca, Cabp5, Inf2, Gata3, Mboat1, Smim3, Svbp, Nrxn3,
Birc7, Slc6a11, Stox2, Eif5b, Dusp15, Ap1s2, Cpeb3, Gm3055, Lrrtm2, Slc30a9, Spon1, Elovl4, Mxd1, Cul3, Cyp4v3, Rpl39, Btg1, Slc46a3, Rffl, Itm2b, Ube2o, Dnaja1, Rpl34, Plaat3, Czib,
A930009A15Rik, Hexb, Gnao1, Caprin2, Rnf19b, RP23-296K6.1, Pabpc1, Sh3kbp1, Ark2c, Fam89a, Gm43960, Ttc23, Rnf180, Syt11, Trpc6, Kifc3, Nop10, Cend1, Csde1, Manbal, Ogfrl1, Dpysl2, Tnrc6b, Rplp2, Eif5a2,
Ermap, Adrm1b, Scn11a, Tmem170b, Kras, Pgam2, Tex264, Rps6, Osbpl1a, Adam10, Ptp4a1, Chpt1, Tspan7, Ferry3, Peli1, Tex9, Rps16, Zmat4, Bfsp1, Rps23, Cox7c-ps1, Myo18b, Prdm16, Syt5, Rpl37rt

Gene set: Sip1 Retention Ectodermal Lens GSE49949 2
Study: GSE49949
